Gene list: BRD-K03046744
Species: Homo sapiens
Database: Harmonizome dataset LINCS L1000 CMAP Chemical Perturbation Consensus Signatures
Set type: small molecule perturbation
Association: gene-small molecule associations by differential expression of gene following small molecule perturbation
Measurement: gene expression by L1000 assay

Increased expression (4):
FAF1, CERS6, AQP9, PAK1

Decreased expression (5):
- PSME1 (proteasome activator subunit 1)
- RBKS (ribokinase)
- ADAM10 (ADAM metallopeptidase domain 10)
- GALNT2 (polypeptide N-acetylgalactosaminyltransferase 2)
- VPS28 (VPS28 subunit of ESCRT-I)
